# Notchless Ko Notchless-Apc 24H GSE144233 3

Organism: Mus musculus
Source: Enrichr library RNAseq Automatic GEO Signatures Mouse
Set type: genes differentially expressed between conditions of a GEO RNA-seq study

Up-regulated or higher (249):
Nop2, Fhdc1, Itga2, Trip6, Polr1c, Iffo2, Soat1, Exoc4, Ets2, Brix1, S100a11, Lpcat4, Ptp4a3, Bmp7, Zmat3, Ccng1, Pla2g12a, Jcad, Tnfrsf10b, Dok7, Naa12, Pik3r3, Nme4, Csnk1e, Ptprj,
Abcc4, Cd44, Eif2b3, Egr3, Aaas, Nop14, Tcaf1, Sesn2, Adi1, Mmp15, Rusc2, Bloc1s2, Cox6b2, Rab34, Siva1, Phlda1, Fhl2, Ddias, Krt18, Atxn10, Wdr12, Dyrk3, Zfp365, Sh3bgrl2, Chrnb1,
Pbx1, Rasl11a, Ipo4, Plk2, Fam222a, Fam216a, Crip2, Nradd, Ror2, Rgs12, Dennd2c, Btc, Dlgap4, Rap2b, Commd3, Rnf169, Wwtr1, Dennd5a, Id1, Utp4, Eif3j1, Vopp1, Rev1, Ccnjl, Cep72,
Hunk, Susd1, Arhgap6, Glrx3, Stk39, Lysmd2, Msto1, Tnfrsf12a, Hspbap1, Ppp1r13l, Myadm, Ass1, Adam15, Itpripl1, Hk2, Afap1l1, Tcf7, Cenpt, Gask1b, Tmem184b, Arhgef28, Pidd1, Cyyr1, Prss12, Dusp14,
Mcam, Rplp0, Mecom, N4bp3, Znrd2, Tns4, Bscl2, Prrg4, Emp2, Ei24, Ccp110, Gnb1l, Ddit4l, Igfbp4, Thsd4, Ephb3, Aopep, Avpi1, Zfhx3, Filip1l, Aen, Pmm1, Homer3, Bcas2, Dtna,
Arhgap35, Wdr35, Jag2, Blnk, Rnf149, Sox4, Ddr1, Eif2d, Cdc42ep1, Alg5, Ankrd22, Zfas1, Tubb6, Kank3, Fgfr4, Bbc3, Plxna1, Rps27l, Eif2b1, Piezo1, Adgrg6, Dipk1b, Abcc5, Pierce1, Prmt2ip,
Ptk7, Hr, Igsf9b, Syt12, Tgfbr2, Gtf3c1, Myo1b, Xrcc5, Tmem43, Slc1a4, Zfp385a, Tnfrsf18, Axin2, Synj2, Scara3, Wdr74, Pcyox1l, Ccn1, Kazn, Sema3c, Rtl5, Flna, Myc, Ercc5, Dcxr,
Nip7, Bax, Phldb2, Vps36, Etv4, Cybrd1, Ehf, Rrn3, Klhl42, Sorbs2, Cd81, Gprc5b, Rnf43, App, Psrc1, Tmem132a, Ccdc86, Tpm4, Pla2g5, Sox9, Notch3, Dusp3, Jun, Gtse1, Hs3st1,
Poglut1, Lama5, Phlda3, Arl4c, Slc19a2, Mri1, Dlg5, Alg9, Slc38a1, Mboat1, Utp20, Ankrd65, Csf1, Sp5, Fbxw9, Mak16, Nav1, Sdc1, Fcgbpl1, Arhgdig, Efna4, Mgmt, Hes6, Enc1, Sall3,
Cpt1c, Epha4, Scmh1, Mdm2, Trio, Nipal2, Rpl13a, Aldh7a1, Ccdc137, Efna3, Rps3a1, Zfp503, Cdkn1a, Plod2, Thnsl1, Gm4631, Nudcd2, Exoc6b, Epb41l2, Epha2, Elp1, Tspan12, Trp53inp1, Gm14326

Down-regulated or lower (250):
1600014C10Rik, 2810459M11Rik, A1cf, Abat, Abcb6, Abhd14b, Abr, Acaa2, Acacb, Acy1, Adamts15, Adipor2, Akap7, Akr1c19, Aldh3a2, Alppl2, Amigo2, Amph, Ankzf1, Anxa13, Aoc1, Aqp8, Arhgap32, Arrb1, Atp5if1,
Baz2b, BC021614, Bcas1, Bche, Bcl2l15, Bltp1, Bmp3, Btnl4, C2cd5, Camta2, Capn9, Cask, Casp1, Casp7, Ccl28, Cd160, Cd3e, Cdk2ap2, Cdkn2b, Cds2, Cep350, Ces1e, Ces2a, Cfap144, Cisd3,
Clmn, Cnnm4, Coro2a, Cpt1a, Cpt2, Csrp2, Gip, Cth, Ctsc, Cyp2s1, Cyp4f40, Dab1, Dclk3, Dennd2d, Dhrs11, Dhrs3, Dhrs4, Dmbt1, Dnajc3, E2f2, Emc9, Eno1b, Etfb, Ethe1, Farp2,
Fbxo9, Fer1l6, Fgr, Fndc3a, Fsd1l, Fut8, Fzd5, Galnt10, Galnt6, Gcnt4, Gjb1, Gm15331, GM42688, Gm9515, Gmppa, Golph3l, Gramd4, Gvin-ps5, Gvin2, Gvin5, Gzma, Gzmb, H2az2, Heatr5a, Hectd4,
Hepacam2, Hip1r, Hkdc1, Hnf4g, Hsd11b2, Igsf9, Inpp1, Inpp4a, Ipmk, Itih5, Itpka, Jakmip1, Kcnj2, Kctd12, Kdm3a, Klk1, Kmt2c, Ksr1, L1cam, Lcor, Lgals2, Lipg, Lman2, Lmbr1l, Lrp1,
Lrrc75a, Lyn, Lypd8, Mcoln2, Me2, Mgat4a, Mgst2, Mgst3, Mlxipl, Mroh6, Ms4a18, Psap, Mtch2, Mtmr12, Myo1d, N4bp2l1, Nags, Naip1, Ncoa1, Ndrg1, Ndufb10, Ndufv3, Nedd4l, Neu3, Nle1,
Nlrc3, Nqo1, Nqo2, Nr5a2, Nrap, Nudt4, Osbp, Pank3, Papss1, Paqr7, Pccb, Pcsk5, Pcyox1, Pdcd4, Pde3a, Pde9a, Peli1, Phldb1, Pik3c2b, Plcb3, Plekha2, Plekha5, Plgrkt, Pllp, Plpp5,
Rbp7, Ppara, Ppargc1b, Prkca, Prpsap1, Ptgs1, Ptpn6, Pxmp4, Pycard, Rab17, Rab3a, Rab43, Rab9, Rasd2, Rb1, Rbl2, Rgs2, Rnf152, Rnf186, Rorc, Ros1, RP23-41B18.5, RP23-9C19.1, Rps3a2, Rxra,
Scin, Scnn1a, Sel1l, Sema4g, Sema6d, Sh3rf2, Sh3tc1, Slc18b1, Slc1a1, Slc26a10, Slc26a3, Slc28a3, Slc35b1, Slc39a5, Slc7a8, Slco2b1, Slco4a1, Snph, Add1, Stk17b, Stk38, Stx5a, Sult1d1, Svip, Sybu,
Syna, Syne3, Tbl1xr1, Tcea3, Tex12, Tff3, Tmem170, Tmem50b, Tmem86a, Tmt1a, Tnfsf10, Trim72, Tspan15, Txndc11, Uaca, Uck1, Ugt1a1, Vipr1, Vsig10, Vstm5, Wdfy1, Xbp1, Ybx2, Zdhhc7, Zfp871

Study: GSE144233
